# Erteberel

Organism: Homo sapiens
Source: Enrichr library LINCS L1000 Chem Pert Consensus Sigs
Set type: genes differentially expressed after treatment with a drug or compound
Resource: https://maayanlab.cloud/sigcom-lincs/#/Download

Up-regulated or higher (247):
BST2, TFF3, IFI6, COL16A1, RBM6, MAP3K5, TIMP1, GBP2, P2RX5, SLC39A6, NFATC3, G3BP1, TBL1X, IRAK1, TAP1, SRM, SAFB2, ZMYM4, HOMER2, MTR, GOLGA8H, CDV3, ZNF160, FRZB, CHRNA9,
LRRC41, KAT2A, GAL, CAD, TRPM4, ESR1, IFIT1, C2CD5, EXOSC10, CD320, PSMB8, PSMB2, NPIPB3, NNMT, PDGFRL, CCL20, CXCL3, SPG11, CACNA2D2, MAPKAPK2, PIEZO2, VNN1, LGALS3BP, NOTCH2NLA, THBS4,
ITPR3, HERC5, HEATR1, CITED1, MAST4, NETO2, GOLGA8A, CPS1, HOXC10, RUNX1, TFF1, ANK2, AEBP1, ZNF587, ATP8B1, DEGS1, SORD, PODXL2, CALCA, GNMT, IGF1, PDE10A, GEMIN4, TARDBP, XAF1,
GDF15, IGF1R, AKR7A3, DDX39A, RGS5, MTRR, MX2, SPRY2, TENM1, MAT2A, C4BPB, SPON2, LPCAT1, GAS1, CXCL1, CGA, IL6, SETD6, CXCL13, DHRS2, SLC35D1, ZNF562, TXLNA, CCNL2, CXCL2,
PARP12, PMEPA1, SFTPB, SFTPA2, MX1, TSPAN8, C4BPA, BHLHE41, WDR77, PCP4, ACP5, TOR1AIP1, PPP1R13B, SLC7A8, MFAP2, PLEKHA5, MAST2, CPE, RUFY3, DVL1, KLK2, TTC39A, COL9A2, NRIP3, IKZF1,
COMP, ENO3, SIDT2, ACADVL, ANKRD11, PRR11, ADGRE5, TNFAIP6, CTPS1, SPINK1, LAMB1, TBX2, ZC3HAV1, PCOLCE, LAMB3, IFI44, PDLIM3, WDR6, AGO3, DUS1L, NELL2, SLC16A6, SFRP4, BRD2, GUSB,
NAV2, ELAC2, ABHD2, MAF, BAZ2A, GBP1, CDA, USP47, CALCB, MSLN, MOCOS, CHST2, STUB1, EEF1A2, PAFAH1B1, KIF5B, AKR7A2, PRRC2A, HNRNPA2B1, SMARCC2, SLC20A1, RRBP1, ENPP1, POLR3G, NR3C1,
UCP2, FLNC, HLA-DQA1, CXCL14, MN1, EXT1, GNL2, PARP8, WSB1, KLK3, SMTN, LYPD1, NEFH, TMEM158, FASN, ISG15, PA2G4, SCUBE2, RET, SCAF4, VAMP1, TNFRSF10B, HOXC6, NCOR1, PSMB9,
HNRNPA1, NADK, ARG2, RASIP1, OAS1, PCDH9, OSBPL3, ARAP2, EIF3B, USP22, MXRA8, ZBTB20, PTP4A2, PAK1IP1, MLPH, EXOC7, FZD10, SLC19A2, NBPF10, CXCL9, YBX3, FBXW12, THAP11, TRAPPC3, CNPY2,
NVL, LSM5, LRP4, OLFM1, ABCA2, IFRD2, KLC1, NOTCH2, OAS3, CCDC86, MFSD12, LPL, MBOAT7, PBX3, PTN, HNRNPH3, ZNF586, NUP85, SPAG5, CHD9, FGL2, EDNRA

Down-regulated or lower (249):
ABLIM1 ADAT1 AKR1B10 AKR1C3 AKT3 ALCAM ALDH1A1 ALDH3A1 ANPEP ANXA1 ANXA3 AQP4 ARHGDIB ATG5 AUTS2 B3GNT2 B4GALT4 BEX1 BEX3 CA2 CAMK2N1 CARMIL1 CCNC CCPG1 CCR7
CD14 CD48 CD59 CDC42 CEACAM1 CETN2 CHMP1B CITED2 CLCA2 CLCA4 CLDN10 CLDN8 CLDND1 CLIC3 CNN3 CNOT8 COL1A2 COMMD10 CORO1A CPA3 CPOX CRCT1 CRIP2 CRYL1 CSTA
CYBRD1 DAZAP2 DCTN3 DEFB1 DEPP1 DKK1 DLK1 DNAJC6 DRC9 DSG3 EAPP EFHC2 EFHD1 EGLN3 EHF ELF5 EMP1 EMX2 EREG ERGIC3 F2R FABP4 FABP7 FAM171A1 FCER1A
FCGBP FGFBP1 FGFR3 FKBP1B FOXG1 FZD6 GABARAPL2 GABRP GASK1B GATM GCA GJA1 GLTP GMFG GNAI1 GOLT1B GPRC5B GRB7 GSTA1 GYPC HACD1 HBB HBD HIGD1A HMGCS2
HOPX HPGD HPGDS HPSE HSPB1 IDH2 IFNGR1 IRF6 KCNJ2 KLK10 KLK6 KRT13 KRT14 KRT16 KRT19 KRT23 KRT5 KRT6A KRT6B LAPTM4B LCN2 LMBRD1 LMO4 LTF LY6D
LYPD3 MAL MALL MARCKS MGST3 MLF1 MPO MSMO1 MT1F MYLK NDRG2 NDUFB5 NHERF1 NMU NQO1 NRGN NT5E NUDT2 OAT OSER1 PADI2 PALMD PBX1 PCNA PDCD10
PDCD4 PDP1 PEA15 PERP PI3 PLCB1 PLEKHF2 PLGRKT PLPPR4 PLS1 PPM1A PRKAR2B PRKCH PRNP PROM1 PSIP1 PSMD10 PTX3 RAB33A RAB38 RARRES1 RASSF2 RBM3 RBP1 REEP5
RELB RGCC RGS10 RHCG RNASE1 RPL35 RPS5 RRAS RSL24D1 S100A12 S100A14 S100A2 S100A7 S100A8 S100A9 S100P SCEL SCRG1 SDC4 SELENOT SELENOW SERPINA3 SERPINB2 SERPINB3 SERPINB5
SERPINE2 SFRP1 SGCE SH3GL3 SH3YL1 SLC15A2 SLC22A4 SLC25A5 SLPI SNAP25 SNRPB SNX11 SOSTDC1 SPINK5 SPINT2 SPRR1A SPRR1B SPRR2B SPRR3 SPTSSA SRGN STATH STK38L STOM SUMO1
SYT1 TACSTD2 TCEAL1 TGFBR2 THBS1 TJP2 TM4SF1 TMEM14A TMEM230 TMEM231 TMOD3 TNFSF10 TPD52L1 TRIB2 TRIM16 TSPAN5 TUBB2A TYRP1 UCHL1 UPK1B UQCRC2 VSNL1 VTCN1 YPEL5
